Kmt2a KO mouse GSE24964 sample 3008
Mus musculus, Enrichr library Gene Perturbations from GEO

Study: GSE24964
Set type: genes differentially expressed after knockdown, knockout, mutation or overexpression of the named gene
Resource: http://www.ncbi.nlm.nih.gov/geo/

Up-regulated or higher (271):
Abcc1, Acta2, Actg1, Actn4, Adipor2, Afdn, Ak4, Alcam, Aldh18a1, Aldh1l2, Aldoa, Ampd3, Ankrd1, Anln, Anxa2, Anxa3, Anxa5, App, Asns, Atp2b4, Atp5f1a, Atp8b1, Aurkb, Basp1, Bmp4,
Bnip3, Bnip3l, Bub1, Camk2n1, Capzb, Ccn1, Ccn2, Ccna2, Ccnb2, Ccnd1, Cd24a, Cd34, Cd44, Cdc42ep3, Cdh2, Cep55, Cfl1, Ckb, Clk3, Clybl, Cnn2, Col1a1, Col8a1, Cox11, Ctsc,
Ctsl, Ctsz, Cxadr, Cyfip1, Cyfip2, Cystm1, Dbn1, Dcn, Ddah1, Dhrs1, Dpysl3, Dtna, Dusp1, Dusp14, Ect2, Edil3, Efnb2, Egln3, Eif1b, Eif4b, Emp1, Emp2, Eno1, Eno1b, Eno3,
Enpp5, Epha2, Erc2, Ergic1, Ero1a, Ezr, Fads1, Fam171b, Farp1, Fau, Fblim1, Fbln1, Fbln2, Fem1b, Fhl1, Flnb, Flt1, Foxf1, Foxg1, Fxyd5, Fyn, G2e3, Gadd45b, Gas2l3, Gbe1,
Rgs16, Gm10653, Gm2a, Gm5177, Gm6402, Gm6981, Gm8580, Gnai2, Got1, Gpc6, Gpi1, Gprc5a, H4c4, Hbegf, Hid1, Hmga1b, Hpse, Hsp90aa1, Hspa9, Hspg2, Htra1, Iars1, Idh2, Ier3, Igf1r,
Il13ra1, Inhba, Ipo5, Ipo7, Iqgap1, Itga3, Itga5, Itga6, Itgav, Itm2a, Jag1, Jun, Klf5, Klf6, Kpna3, Lama5, Lce1g, Ldha, Ldlr, LHFP, Loxl2, Lrrc8c, Map1b, Map2, Mapk6,
Mapkapk2, Mbnl2, Me2, Mfge8, Mgarp, Mir692-1, Mki67, Msn, Mt2, Myh10, Nars1, Ncam1, Ndrg1, Ndrg2, Nes, Nrcam, Odc1, Or2y7, Osr1, Otub1, Oxsr1, Park7, Pcdh18, Pdgfa, Pdpn,
Pfkp, Pgk1, Pgm2l1, Pik3cb, Pkm, Pak1, Plod2, Plxna4, Podxl, Prelid2, Prr11, Cap1, Psat1, Psmd8, Ptgs2, Pvr, Rab6a, Rack1, Reep4, Rhoa, Rnd1, Rnf126, Rnf141, Ro60, Rock2,
Rpl18, Rpl28, Rpl3, Rpl4, Rpl5, Rplp0, Rplp1, Rps16-ps2, Rps2, Rps3, Rps5, Rras, Rras2, Sap18b, Sbf2, Scd1, Sdc3, Sdc4, Serinc2, Serpinb6b, Serpine1, Sf3b1, Sh3kbp1, Siglecg, Sinhcaf,
Skil, Slc16a3, Slc20a1, Slc2a1, Slc44a1, Slc44a2, Smc2, Smc4, Specc1, Stc1, Stip1, Syngr1, Tcim, Tcp1, Tead1, Tes, Tfrc, Tgm2, Timp1, Timp3, Tinagl1, Tm4sf1, Tmem171, Tmem176a, Tmem176b,
Tnc, Tnfrsf23, Tnfsf18, Tpm1, Tpt1, Tspan7, Tubb2b, Tubb5, Tubb6, Uck2, Ugcg, Vcl, Vdac1, Vegfa, Vldlr, Ybx1, Ybx3, Ywhae, Zdhhc2, Zfp462, Zswim6

Down-regulated or lower (329):
Serpinb1a, Hp, Ddx6, Rtp4, Bgn, Spp1, Masp1, Cyb5b, Pkd2, B2m, Cobll1, Plpp3, Pcolce2, Gns, Csf1, Ddr2, H1f2, Thbd, Acadm, H2-K1, Irgm2, Igf2r, Mme, C3, BC023105,
Ap3s1, Slc50a1, Col6a1, BB287469, Gas1, Ebf1, Gm14326, Lipa, Lbp, Tgtp1, Rigi, Gvin-ps3, Ifi44, Oas2, Cxcl10, H2bc4, Ifi44l, Stat1, Itih2, Lcn2, Bmal2, Ifi211, Lpl, Ifit3, Ldah,
Hoxc8, Cmtm3, C1rb, Ly6c1, Hipk3, Mmp2, Gvin-ps5, Mpp1, Ephx1, Prrx1, Itfg1, Gclc, Cldn15, Vegfd, Sh3bgrl, Ogn, S100a4, Crebbp, Aoc3, Ifi27l2a, S1pr3, Trim30a, Dvl3, Fst, Jpt2,
Il1rn, H3f3b, Mgst1, Adam23, Mat2a, Cox18, Zdhhc4, Iigp1c, Prl2c3, Casp8, Osmr, Zfp1003, Cd93, Sgpl1, Pgrmc1, Plin4, Cyb5a, Eif1ad7, Trim12a, Nfia, Aplp2, Ahnak2, Pnp2, Cyp1b1, Gbp3,
AI607873, Ly6a, Fgf2, Tor3a, Tapbp, Eeig2, Hspb8, Selenop, Rnf213, Heg1, Pcbd1, Medag, Galk2, Cd36, Col3a1, Ifit2, Ssbp2, Slc5a3, Foxc1, Ifi203, Aga, Xdh, Phf11d, Ak1, Ube2l6,
Arsb, Pdia3, Ccdc80, H2-T25, Pcsk6, Cpq, Agt, Aebp1, Sfrp2, Pdgfra, Hsd17b11, Ddx5, Parp12, Ccng1, Hoxc6, Cyp2f2, H2-T10, Stat2, Mmp19, Ccl9, Dlg5, Epdr1, Commd3, Adgrf5, Ifi205,
Oas1b, Oasl2, Enpep, Tgfbi, Ascc3, Bicc1, Samhd1, Xaf1, Ptn, Anxa8, Epha7, Usp18, Impact, Trim30d, Cd164, Oas3, Grn, H2-T22, Apod, Col6a3, Man2a1, Aspn, Sp100, Sprr1a, Slc18b1,
Npc2, Peg10, Phlda3, Elmod2, Cox6c, Gria3, Adamts5, Adamts1, Herc6, Pdgfrb, Ifitm2, Irgm1, Naaa, H2-T23, Fstl1, Gm14430, Prkar1a, Gm2026, Cst3, Gm6548, Gstm1, Pten, Far1, Trafd1, Hoxc9, Gbp2,
Ei24, Atp6v0a1, Mrps6, Gm4724, Sulf2, Lgals3bp, Tlr3, Erbin, Ifitm3, Slc43a3, Snai2, N4bp1, Parp11, Cavin1, Zc2hc1a, Rin2, Ccl5, Dhx58, Gm7609, Ifngr1, Shisa5, H2-Q7, Loxl3, Sptlc2, Aldh1a7,
Ccl7, Frk, Sparcl1, Adar, Gbp7, Tspan31, Cbr2, Slc75a1, Arhgdib, Gpx8, Pnpt1, Ggt5, Gm14305, Ly6e, Lox, Ifi35, Vps25, Rgmb, Gm14434, Diaph2, Rab21, Fndc3a, Cd80, Ptpn14, Tor1aip1,
Angpt1, Cask, Irf9, Trp53inp1, Parp14, Cyb5r3, Fabp4, Sdc1, Slc25a17, Gm6710, Sparc, Ifit1, Prelp, Efemp1, Thbs2, Gvin1, Dcxr, Irf7, Fmr1, Ifi209, Pros1, Rsad2, Gbp11, Laptm4a, Clec2d,
Ugt1a10, Dtx3l, Pik3r1, Usp25, Ehd2, Ifih1, Nrp1, Pla1a, Slc38a2, Pcolce, Bmpr1a, Gnaq, Gc, Saa3, Bst2, Acap2, Helz2, Cd53, Rbpms, Rspo2, Psmb9, Oas1a, Pparg, Samd9l, Acot2,
Serinc3, Emc7, Ifit3b, Idh1, Apol9b, Emc2, Itm2b, Vcan, Csprs, H2-L, Eif1a, Trp63, Mgp, Tap1, Smarca2, Col6a2, Mdm2, Lgals9, Eif2ak2, Dnajb4, Cacybp, Sema5a, Arl2bp, Slc66a3, Iigp1b,
Serinc1, Tug1, Myd88
